Gene list: PIM3 knockdown 96h A375
Species: Homo sapiens
Database: Enrichr library L1000 Kinase and GPCR Perturbations
Set type: genes differentially expressed after knockdown, knockout, mutation or overexpression of the named gene
Resource: https://clue.io/

Up-regulated or higher (300):
CKAP2, PCDHGA8, PRDM12, MOG, TRIM66, RPL7A, SNX29P2, TRIM13, HES2, LOC100506469, CADPS, RPL23AP7, GPRC5D, KCND2, MLNR, NRP2, ACTA1, GCNT4, CCDC30, SAP30L-AS1, MMADHC, FCGR1A, INF2, MAGEB4, FAABTP,
UBE2N, SMIM8, FUT2, CATSPERB, COQ8B, CEP290, TTC22, SKP1, RPL35A, RPS27, PNN, PRSS1, PDPR, OR2J2, DDX47, ENOSF1, ZNF574, WNT1, LOC399491, ZNF701, POLR2F, RAN, ZC2HC1C, ME2, RPS28,
KCNMB3, MYL11, RAB11FIP1, NUP188, LOC100272216, KLHL29, GALR1, SNU13, ANKMY1, ARAP2, HRC, ONECUT1, COXFA4, H3-4, S100A5, DTNA, IFNA16, OBSCN, MRPL19, PMPCA, CCDC92, ACAP1, ZNF675, LRRC40, MTF1,
PODNL1, NMD3, CHD7, EXOSC2, MAP3K20, TRAP1, CD1B, RPS19, TBX5, LPAR2, H4C11, HEXA-AS1, ACSL6, MTRF1L, GEMIN7, TESK2, RPS12, ZNF253, CD22, VPS37C, EDA, GABRA6, RPL10A, HLX, GLRB,
PABPC4, NOX3, TAAR5, DCAF4, LOC100499177, SSH1, MRNIP, RFC2, AQR, ETV5, IKBKB, RGS6, RGS7, RAVER2, PRDM5, MGAT5, CNOT4, RPL15, DOT1L, P2RX5, SFSWAP, PYHIN1, HECW1, RPL5, OR7C1,
SLC16A10, VCPIP1, KXD1, COL9A1, PTH, EXTL3, CHEK2, PPP4R2, INTS7, WDFY3, ZNF480, DMC1, MYO16, POM121, PWP1, DUSP8, ZNF506, GSTCD, CYCS, ZNF780B, URB1, KLF7, USP1, PCDH11Y, ULK2,
RPS27A, CSN3, ITGAM, ZFHX2, SUPT20H, GABRA4, FOXO4, CCT8L2, GPR85, SINHCAF, NAT8B, ZNF576, ZNF407, PGAM1, GPR3, PLCL2, ACSBG1, PTPN12, CCDC144A, UMPS, GINS2, GRM7, CRKL, ORC2, HES1,
ZKSCAN8, ZNF292, CCNJ, BRIP1, CNPY3, DENND2D, HSD17B11, LRP12, SUGP1, CCKBR, PCNT, VPS13A, ADD2, IFNW1, KLHL1, RARS2, RNASEH2B, TRMT1, UBE2D3, SOS2, IQCH, AFF2, SPTBN5, DPM3, UNC13A,
CDC14A, MAML3, MGAT4C, DCAKD, B3GALT2, ZNF79, PTPRN2, SAT1, ZNF471, MYB, YTHDC1, HOXB3, GPR75, TIMM23, MAST1, RANBP6, ANAPC1, FBXW7, GRIN2A, FGD2, LOC100287483, KRT83, ASB4, LINS1, SLITRK2,
RBM26, TNNT2, RPS4X, IFT56, RPS15, CYRIB, KNL1, MAP2K5, CFAP46, MTUS2, CAMK1, CPA1, ZNF287, ICAM3, TAS2R14, PRL, RPL39, MATN3, LMAN2, RNF32, TUB, CCDC40, IFFO1, ZNF143, DAO,
ZNF208, KPNA1, QRSL1, MYCN, TAF1A, CR1, VRTN, PARL, HS1BP3, CDKL2, ZNF154, ISL1, TCF25, SEPTIN2, RGS12, TRMT2B, BCL2, ZXDB, NYX, SYCE1L, AMOT, RPS6KA6, TEX12, EPB41L5, BCL7A,
GARNL3, SGTA, NOTCH1, GID4, ATP8B1, METTL5, CMKLR2, RPS20, KIAA1614, TNRC6B, FLJ11710, RPL10, ATP6V1G2, RAD50, MYL1, HCG4, ALPK1, METTL2B, TRAF3IP2, CFAP410, TRMT9B, PRDM10, QSER1, BIN3, AKT2

Down-regulated or lower (300):
SETD1A, IDH3B, CSRP1, RPS13, GABPB1, NECAB3, SLC33A1, GRIN2B, PCSK6, LRRN2, HTRA2, HOXD13, GGA2, NSL1, NRSN2, GCDH, PBOV1, ADAMTS7, LFNG, TBXAS1, GPR137, TGFB1, OCEL1, MOGS, ALKBH4,
ZNF672, FKBPL, HEATR1, VPS16, RBM6, CLSTN1, HSD17B4, ZNF428, RPS6KA4, SMOX, GAGE3, HTR6, PARVB, GCC1, CAPN5, PDHB, UBN1, UNC45A, YY2, BFSP1, PCYOX1, SFRP4, SEC24C, TM9SF3, CPN2,
CHRNE, HRAS, DUS2, UFSP2, GEMIN6, REEP5, SDHB, KLRC4, RPP30, NOD1, TNK2, CLCN1, TECR, RGS13, PRAMEF11, CHD3, ADGRB2, MAN1A2, PBXIP1, LPAL2, HLA-C, BAP1, ERC2-IT1, OTULINL, RARG,
CLCC1, SYT13, B3GALT5, PPP1R37, SLC25A14, IRF2BP1, RNF41, CDK4, SETD4, CFH, TBC1D10B, LYPLA2P1, GORASP1, SNX11, KRT37, PRDX6, PIN1, POU3F3, LOC100093698, CYBA, HABP4, DUSP14, PPP2R3C, HAND2-AS1, UBE4A,
IL21R, ECHDC3, CD248, ZKSCAN3, CDC42, SLC6A2, HSBP1, NABP2, NUDT3, RPL27A, RNF123, OR2B6, ZNRF4, TPSAB1, ACTL6B, GPR107, KIR2DL3, HFE, DPF2, MRPS22, GNS, ESRRB, NCBP1, NTRK1, MMP11,
SNRPC, NCKIPSD, PRSS21, PRKACG, GSTT4, HOXD9, NPFF, LRRC42, MRPS18B, LOC79999, NR1H2, METTL18, CREM, TPRA1, OR3A1, MXD3, PRR7, LHX5, KIR3DL1, CRYBB1, SIGLEC1, ELAVL4, HTR1D, KIF1C, PDHA2,
RPLP1, PAGE1, IGF1R, GAPVD1, GPD2, WWTR1, PRKRIP1, ARNT, PRKCSH, INTS5, TMA7, TRIM62, VPS39, EVC, SOX14, GNG12, VPS28, SLC4A2, SPTLC2, MTSS2, TAF6L, DRD3, FIBP, KLRG1, BTN3A1,
KRT35, CD300C, KRTAP1-3, KCNA6, MGAT2, FOXE3, GOLGA8G, TNFRSF8, KRT32, ABCA2, ANO10, SORBS3, CDK5RAP2, TMEM94, PSMB4, NRAP, GPC1, LRP1B, ATP6V1H, IL4, MCL1, HERC3, PRDM9, SH2B1, SPCS1,
ZNF41, COPB2, SLC9A7, GSK3A, OTOF, CENPB, UFC1, C6orf62, SERPINB6, GPR21, F2, BLVRA, OSMR, NDUFAF5, GTF2E1, UBE2L6, NELL1, CD69, PDGFB, MAGEC2, PIN1P1, LYVE1, MAP3K12, TMEM14A, PRDM11,
SPDL1, VIPR2, SHANK1, AMELY, LIME1, C1orf159, TMEM214, KLF3, CACNG1, WNT6, IL12RB1, GNRH1, TACSTD2, SLC22A14, DNAJC12, RGR, CACNG4, RBMY2FP, B3GAT3, MYCBP2, PPP2CA, PRKN, HAP1, DNM1, CUL2,
CRNKL1, CTSL, RNF40, KLHL25, MTMR8, TRMO, SYT11, SNTA1, ILK, KDM5B, NRG2, ATP13A2, SAC3D1, GNAS, LILRB4, SLC5A4, RPL28, OR2F1, PAX3, ATAD3A, IL27RA, AP1B1, FLT3LG, PLEKHM2, CLIP3,
UPK3A, CORT, CYP19A1, FRS3, SCYL3, CRYBB2, SIL1, SLC8A2, BST2, GSTM1, VAMP5, ITGB1, EPHB2, SLC37A4, ASIC2, IL22, SEMA4F, LLPH, GPR20, NECTIN1, IQSEC2, RAB13, HNF4A, RHOG, EFNA5
